# CPC006 MCF7 6H-calpeptin-10.0

Organism: Homo sapiens
Source: Enrichr library LINCS L1000 Chem Pert
Set type: genes differentially expressed after treatment with a drug or compound
Resource: https://clue.io/

Up-regulated or higher (42):
- LOC440434
- FUS (FUS DNA/RNA binding protein)
- EHMT1 (euchromatic histone lysine methyltransferase 1)
- ATP6V0E1 (ATPase H+ transporting V0 subunit e1)
- ACADL (acyl-CoA dehydrogenase long chain)
- RASGRF1 (Ras protein specific guanine nucleotide releasing factor 1)
- NPR1 (natriuretic peptide receptor 1)
- ASB8 (ankyrin repeat and SOCS box containing 8)
- RHOV (ras homolog family member V)
- ELP4 (elongator acetyltransferase complex subunit 4)
- GREM2 (gremlin 2, DAN family BMP antagonist)
- CDHR1 (cadherin related family member 1)
- ASB4 (ankyrin repeat and SOCS box containing 4)
- CBFA2T2 (CBFA2/RUNX1 partner transcriptional co-repressor 2)
- HTT (huntingtin)
- ITCH (itchy E3 ubiquitin protein ligase)
- BMP3 (bone morphogenetic protein 3)
- CLASP2 (cytoplasmic linker associated protein 2)
- APOC4 (apolipoprotein C4)
- CD40 (CD40 molecule)
- ABI2 (abl interactor 2)
- GPER1 (G protein-coupled estrogen receptor 1)
- CRYZ (crystallin zeta)
- PYGL (glycogen phosphorylase L)
- ZNF132 (zinc finger protein 132)
- RAB27A (RAB27A, member RAS oncogene family)
- FRS2 (fibroblast growth factor receptor substrate 2)
- GRIN2A (glutamate ionotropic receptor NMDA type subunit 2A)
- NRF1 (nuclear respiratory factor 1)
- ASGR2 (asialoglycoprotein receptor 2)
- SYNE2 (spectrin repeat containing nuclear envelope protein 2)
- NOTCH1 (notch receptor 1)
- HDC (histidine decarboxylase)
- FBXO11 (F-box protein 11)
- BRCA2 (BRCA2 DNA repair associated)
- HCG4B (HLA complex group 4B)
- CIZ1 (CDKN1A interacting zinc finger protein 1)
- CCL5 (C-C motif chemokine ligand 5)
- NVL (nuclear VCP like)
- BIRC2 (baculoviral IAP repeat containing 2)
- STK39 (serine/threonine kinase 39)
- CUL9 (cullin 9)

Down-regulated or lower (23):
- ATP2B2 (ATPase plasma membrane Ca2+ transporting 2)
- BCL2 (BCL2 apoptosis regulator)
- BRD3OS (BRD3 opposite strand)
- CCNC (cyclin C)
- COPS8 (COP9 signalosome subunit 8)
- CSPP1 (centrosome and spindle pole associated protein 1)
- DKFZP434A062 (uncharacterized LOC26102)
- DTNA (dystrobrevin alpha)
- FAM149B1 (family with sequence similarity 149 member B1)
- GRIN2C (glutamate ionotropic receptor NMDA type subunit 2C)
- HAVCR1 (hepatitis A virus cellular receptor 1)
- HNRNPL (heterogeneous nuclear ribonucleoprotein L)
- INPP5B (inositol polyphosphate-5-phosphatase B)
- ISL1 (ISL LIM homeobox 1)
- KCNJ12 (potassium inwardly rectifying channel subfamily J member 12)
- LOC220594
- MLEC (malectin)
- MSX1 (msh homeobox 1)
- MTCL1 (microtubule crosslinking factor 1)
- NPM1 (nucleophosmin 1)
- PATZ1 (POZ/BTB and AT hook containing zinc finger 1)
- TIMM9 (translocase of inner mitochondrial membrane 9)
- YRDC (yrdC N6-threonylcarbamoyltransferase domain containing)
